Perturbed factor: AEBP1 (DataSet_03_338)
Species: Homo sapiens
Database: KnockTF
Method: differential expression after knockdown or knockout of a transcription factor or cofactor; direction is not given

Most changed genes, in the source's order (499):
ALDH8A1, BLNK, MORC1, EDDM3B, MAGEC1, FLJ30679, APOH, ZNF80, UGT2B28, EGFEM1P, EID3, CHAC1, OR2L1P, FOXR2, LRRC3B, OR7C2, THSD7B, MRC1, ZNF470, ARL2, NOD2, RGS7BP, LCN2, DGCR5, ZBED6,
FOSB, TMEM151A, RFPL3S, PNLIPRP2, KISS1R, IL4R, SLC38A5, TSPO2, SLC16A6, PXDN, INHBE, COX8C, OR7E24, TCERG1L, OLFM4, AMBN, ZNF385B, ZNF680, KRT24, IGSF11, CFHR4, SPATA8, LOC400891, C5AR1, MRPL37,
AOC3, CCM2, DMRTC2, EDN1, TBX15, ZBBX, ABCD2, SLC7A13, FAIM2, LINC02915, UBQLN3, SLC46A3, TUSC3, NPFFR2, ERLIN1, RPRML, F13B, KDM5D, PTPRR, FGG, TXLNB, CSPG4P1Y, GCK, SLC25A39, CD93,
ASB12, PSG4, DCAF4L1, MAGEB6, IP6K3, GNG8, MARCO, RLN1, SV2A, DMRT1, SERPINB5, SERPINB3, UBE2S, RAC3, XKRX, MUCL1, GPR25, SERPINB2, TDRD1, PRSS35, CDK18, ACSM5, GIMAP4, CSH1, ZNF28,
ZNF432, PNLIPRP3, CALCB, ARL4D, CCDC154, DQX1, DSCR8, LHFPL3, KRTAP3-1, SYTL1, NR3C2, EFHD1, SLC44A2, KRABD2, LOC728392, PDE1B, ADCY4, SIRT4, KCTD12, PRM2, HHATL, DNAJB7, SHISA6, HPSE, GAP43,
DIRAS2, SFRP5, FBXW4, RBM11, LOXHD1, PCDHGA9, DNAJB5, SLC17A8, KRT6A, HNF4G, FAM47B, MATR3, GAL3ST1, PAG1, PRELID1, KRTAP1-5, H1-0, CCL2, GRID2, SIGMAR1, CLC, NAPA, ADGRB3, TEX14, SLC35F4,
WFDC13, HS6ST2, ZNF417, CA3, PAX9, EIF1AY, CELF3, RLN2, ITGB1BP2, PSG7, SIVA1, GUSBP1, KIF2C, SCGB1D1, CACNA2D3, TSLIG3C, SERPINB4, IGFBP4, ADGRB2, FOXA3, PCDH18, PCLO, ADAMDEC1, GATA3, CFAP47,
TACR2, FLJ13224, NCAN, H2BC4, ZBTB32, TCEAL2, TNFRSF10A-DT, ONECUT3, C1orf220, ZXDB, CLIC2, LRP2BP, SP4, TRIML2, ULK3, CD19, KCNN3, VN1R4, TDRD5, DDIT4L, SLAIN1, PITPNM1, LOC100288570, DDC, SLC22A11,
S100A8, KLHDC7B, EGR2, LAIR2, MYBPC3, ZNF578, MRGPRF, PAK3, RBM23, NTRK1, KRTAP9-4, KLRA1P, RGS19, GALNT5, FSHR, NLRP10, DRD5, ZNF92, FAM110C, LDHAL6A, WFDC3, OSCAR, BRME1, KCNT2, MPPED2,
RASAL1, ZNF596, KRT33A, CDKN2C, TIMP4, PUSL1, PLGLB2, TMEM170B, CETP, UNC13C, PKD1L1, MEP1B, SLC30A3, TTLL6, IGFBP1, LRP1B, MGAT4A, LEMD2, RPL22L1, AKR1B10, EPCAM, ACTL6B, MX1, SPHKAP, INTS4P1,
TMEM63C, KIR2DS4, DDX3Y, FRMD3, ZNF90, H2BC3, NPFF, FBXO5, MSI1, SIGLEC15, ACOT6, CYP27C1, PRDM7, DPPA5, ID3, ITPKA, PKD1P1, UROC1, E2F1, HTR3C, IFNW1, CABLES2, ZNF708, ZNF559, MLNR,
NRAS, AREG, LBR, HTATIP2, SPATA6, TREML1, STYX, OR51E1, VENTX, ZNF268, SERPINH1, ZNF253, HYAL1, NRG1, CXCL10, MS4A15, CSTA, ELMO1, H1-3, ZFP30, UBLCP1, OR3A2, PIWIL4, MAP4K2, TRPM1,
CRAMP1, TAS2R50, CYP4Z2P, AMZ1, PRR16, GK2, TRIP10, WNT8B, C12orf56, LOC284788, STK3, CCDC43, DYDC1, NUDT7, LECT2, PCK2, H2AC6, SOHLH2, PPL, DRC5, H4C8, PSKH2, IRS2, SYP, RPS11,
OR5P2, GPR143, TMEM54, PLSCR4, ANXA1, SLC2A3, MYOZ2, CRIP2, FBXL8, ARRDC3, MYH3, SLITRK2, TRIM17, PLCXD3, XK, TBR1, SNX17, SDR9C7, PLK1, ZNF165, GPR171, IL1B, ZCCHC17, OGFRL1, LFNG,
TUBAL3, APRG1, ATP8B2, DEFB121, BIN2, LINC02909, CASP12, NRG3, ZNF14, SFTPD, DLST, PLEKHA4, DKK1, STK26, CXCL6, TRIM72, SNORA72, SEMG2, CSTB, ACP2, TACO1, KRTDAP, NEMP2, FZD4, HOMEZ,
KRT27, POU5F1P3, TUBA8, MAGEA1, ZC3H11D, TLR8, ADGRE1, COL9A1, TNFSF14, EPB41L5, CNBD1, SNPH, PENK, CNTN3, P2RY2, ARSI, KIR2DL1, MAP3K8, INPP5A, SLC2A1, ZNF222, ACP3, FTHL17, PSD, TP53INP1,
FAM174A, GNAL, CCL24, PLOD2, NUCKS1, GABRR3, REG3G, KRT73, TMEM176B, KRT77, CLEC4F, PQBP1, HOXC10, TBKBP1, GAB4, PRSS27, TFEC, YDJC, KLC2, SNORD114-3, KAAG1, NETO2, KLHL31, BNIPL, CDH12,
ANXA10, KRT84, CTCFL, BRD7P3, LOXL1, GINS1, GPR146, SAMD5, MUC7, ADAMTS15, SH3BGR, TAAR1, RYR3, SLC30A4, RAD9B, ENKUR, CHIT1, PGBDF, OR2B2, PROX2, DNAI2, SHROOM1, AGAP11, DDHD2, H2BC12,
H2AC8, HMGCS1, PET117, CALCR, TMPRSS11B, KRT75, PLXNB1, TAS2R41, CAMK1, CCNE2, QRFPR, AKR1C4, CD33, CTNNA2, MTMR6, MAGEA11, SLC7A11, CIDEA, SCGB3A2, NLRP9, TP53I3, SLC34A2, CD200, DNAH14, YAF2,
NKX6-1, KRTAP9-8, GBP5, TTPA, TEX28, VNN2, TLX1, INPP5J, MAGEL2, ZNF580, B9D1, SCN7A, SUPT4H1, HK3, CEACAM8, ADM, RXRG, PPP1CA, CCDC47, HAUS6, STC1, ITGAD, LCA5L, RNASE2CP
